Organism: Rattus norvegicus
Source: Enrichr library DrugMatrix
Set type: genes differentially expressed in rat or human cells and tissues after a compound
Resource: https://ntp.niehs.nih.gov/drugmatrix/

Up-regulated or higher (306):
Sars1, Nit2, Irak2, Churc1, Rida, L3hypdh, Gstt3, Decr1, Dcn, Snrnp27, Perp, Swi5, Atp6v0b, Tram1, Mpc1, Rbm39, Tmem256, Sod1, Ndufv2, Btf3, Pecr, Txndc15, Slc6a18, Retsat, Abhd8,
Fhl1, Jade1, Atp5f1a, Cdkn1c, Clcn1, Faap24, Tmem14c, Anapc2, Katnbl1, Capn9, Smagp, Bkgd, Rhoc, Acaa1b, Ahcy, Slain2, Hsd17b10, Gorasp1, Cdk5, G0s2, Baat, Rpl10, P2rx2, Timm10, Dusp2,
Rps6kl1, Chd1l, Eif3h, Oplah, Pmp22, Slc29a3, Cisd1, Kcna2, Mtss1, Smad5, Usp5, Mrps5, Sstr2, Spon2, Tln2, Tmlhe, Pnpla2, Chst10, Glyatl2, Cops4, Rpsa, Hadh, Nme2, Tmem147, Wdr36,
Psmb7, Pum2, Mrpl53, Camk2n1, Pklr, Hpn, Adora3, Ubl3, Adh1c, Suox, Ciao2b, Cib1, Fbxo11, Cdv3l1, Nlgn2, Ccng1, Rapgef5, Acaa2, Tbca, Cog4, Adra1b, Timm8a1, Inmt, Mgat1, Lamp2,
Cxxc5, S100b, Ppm1f, Sh2b1, Pkd2, Odc1, Banf1, Ankrd13c, Mrps30, Nprl2, Gstp1, Comt, Ubald1, Abtb2, Sult1a1, Lage3, Dapk1, Psmc2, Manba, Abi1, Pyroxd2, Sec23b, Vps25, Plaat3, Hadhb,
Cdc50a, Tmem50a, Ephx2, Sat2, Shmt2, G3bp2, Kmt2b, Fcgrt, Tmed7, Slpi, Lrpap1, Ltap1, Pbld1, Calm3, Rps5, Papss1, Cd74, Nptxr, Ssna1, Pccb, Dnaja2, Tmem252, Pgap6, Tpd52l2, Mccc1,
Fastkd2, Pfdn5, Grpel1, Ivns1abp, Tnf, Slc3a1, Gclm, Asxl1, Hrg, Akap4, Hddc3, Rpp14, Klhl22, Prpsap2, Rps20, Ctsf, Mrfap1, Gsr, Chmp5, Rbp1, Grpel2, Agtrap, Mlycd, Acyp1, Plpp6,
Ppargc1a, Auh, Acsl4, Cox7a2l, Ccl6, Asic3, Ren, Ntaq1, Leng9, Hspe1, Cdkn2c, Txn1, Tent4b, Tnfrsf11b, Ddx24, Ptpn7, Pcsk7, Hspa8, Pabir1, Hibadh, Slc28a1, Usp2, Mrpl9, Tyrobp, Cox18,
Npc2, Echs1, Asgr2, Atp1b1, Fth1, C1h11orf58, Maf, Atp5mc3, Tspan3, Gamt, Lypla2, Dram2, Rpl23, Cyp1a1, Popdc2, Tacr1, Commd6, Slc22a12, Taf4, Rhoa, Rnf181, St3gal6, Cstb, Vps51, Alpk3,
Dync1i2, Urod, Pcmtd2, Gabarap, Vipr1, Serpini2, Rai14, Ibsp, Scn4a, Cpt1a, Glod5, Foxa3, Cp, Ghdc, Gk, Capn15, Fars2, Sert1, Prodh2, Ppfia4, Tfam, Glul, Mmp2, Gchfr, Foxn3,
Slc25a45, Trnt1, Pld2, Nat8f3, Tmem150a, Arf4, Pip5k1c, G6pc1, Mgp, Araf, Aif1, Spag9, Zc3h15-ps3, Paxx, Src, Slk, Ndufb8, Pmpca, Isg20l1, Rrp7a, Ndufb11, Crmp1, Nr1h4, Hmga2, Selenop,
Inhbe, Col4a5, Kti12, Plpbp, C9h2orf69, Ddc, Gsta3, Pxmp4, Selenof, Ftcd, Baz1b, Kcnt1, C1qc, Smc3, Clybl, Gnpnat1, Erlin1, Tm9sf2, Guk1, Gpha2, Mgat3, Ppp4r3a, Mterf4, Ephx1, Pck1,
Mrps33, Dyrk2, Lsm5, Ube2b, Slc25a25, Suclg1

Down-regulated or lower (294):
Atp6v1h, Sptbn1, Rpl29, Wbp2, Cyp2e1, Mrpl16, Psph, C5h1orf210, Rtl8a, Akr1a1, Thada, Haao, Rin2, Eci3, Psat1, Adss2, Farsb, Tmed10, Pgam1, Calb1, Nnt, Cycs, Cfl1, Ggh, Cxcl12,
Slc25a30, Mecom, Fbxw5, Acss2, Prxl2b, Rnf5, Pts, Nme3, Arid2, Sccpdh, Eef1b2, Slc25a3, Slc2a5, Uqcrc2, Tpcn1, Spp1, Cuta, Hnrnpm, Apcs, Cox5a, Pah, Sephs1, Uso1, Fads1, Laptm4b,
Fibp, Rnf10, Rps17, Atp5pb, Stmn1, Erp29, Rpl32, Tpt1, Degs1, Pgrmc1, Naxe, Eif2s1, Gclc, Rraga, Ezr, Bckdk, Usf2, Kat2b, Ces1c, Atp5mc1, Mrps16, Pkig, Ppp1cc, Rab5if, Oxa1l,
Msrb1, Coa5, Uqcrh, Tsc22d1, Slc6a8, Psme1, Akr7a3, Snw1, Mrps7, Ccdc47, Eif5, Pdcd6ip, Psma6, Cisd3, Mrpl28, Aadat, LOC302085, Plekhb2, Ldha, Sod2, Hspa2, Hsbp1, Fbxw11, Pttg1ip, Scp2,
Vdac3, Iah1, Ndufb7, Tceal9, Trim28, Pnrc1, Nit1, Prph, Rpl10a, Sparc, Lrpprc, Cdh1, Psmd2, Slc22a2, Lrp2, RGD1561181, Rpl39, Lamtor1, Mgst1, LOC103690178, Apoe, Cotl1, Rab11b, Tubb4b, Ybx1,
Pdia3, Igfbp5, Anapc5, Bach1, Timm23, S100a16, Fahd2a, Tpm4, Kmt5c, Osgin1, Psmc4, Fam20c, Mtch2, Sumo3, Eif3g, Stmp1, Cox19, Txnip, Mdh2, Samm50, Cltc, Prdx1, Spp2, Dnttip2, Fam120a,
RGD1564906, Fbp1, Rpl12, Nedd4, Ncbp1, Rps3a, Ap2m1, Hsd11b2, Eef2, Nisch, Sdf2l1, Prdx2, Dpp7, Cox14, Npm1, Ola1, Cyb5a, Agrn, Dpp4, Fmo1, Psmb3, Eif4g2, Tgm2, Ywhah, Alas2,
Adi1, Rbm8a, Enpep, Myh9, Sdhd, Irak1, Tff3, Cyp4a8, Pnp, Pole4, Ppp1ca, Hao2, Atp5f1d, Dek, Bri3, Idh3g, Cd63, Tardbp, Ldhb, Tmed2, Sdcbp, Ctdsp1, Dio1, Sult1c2a, Dpys,
Ccn2, Vps29, Ndrg1, Sae1, Gatm, Ube2r2, Anapc11, Sostdc1, Fbl, Puf60, Taldo1, Slc22a18, Cops9, Abhd17c, Srsf5, Vps72, Upb1, Grhpr, Tln1, Crym, Anpep, Rps11, Immt, Defb1, Ak3,
Tubb5, Egf, Krt7, Nap1l4, Fbln5, Epcam, Ppp1r1a, Lactb2, Slc38a2, Rps19, Ctsh, Rpl21, Atp5mf, Hmgn1, Crat, Gsta2, Gatad1, Ndfip1, Rps6, Hbs1l, Tmed9, Nptn, Mrpl17, Atp5po, Umod,
Itm2c, Tfrc, Hnmt, Sdhb, Timm13, C13h1orf115, Vdac2, RT1-Da, Micos10, Tollip, Ppp2r1b, Serp1, Atp5f1c, Nherf1, C18h18orf32, Calm2, Fxyd2, Cnn3, Bex3, Cox7b, Atp6ap2, Sesn1, Acadm, LOC685548, Msl2,
Ddx6, Plac8, Ndufs2, Xylb, Abcb10, Tuba1b, Arl2bp, Rps8, Uqcc2, Fh, Ndufaf8, Osbpl9, Ubqln4, Gpx3, Snapin, Nrep, Pck2, Pgk1, Acta2

Gene set: Atorvastatin-300 mg/kg in Corn Oil-Rat-Kidney-1d
